BRD-K14200658_Syrosingopine_HA1E_24.0_h_10.0_um
Homo sapiens, Harmonizome dataset LINCS L1000 CMAP Signatures of Differentially Expressed Genes for Small Molecules

Set type: small molecule perturbation
Association: gene-small molecule associations by differential expression of gene following small molecule perturbation
Measurement: gene expression by L1000 assay

Increased expression (27):
- 1060P11.3
- ATP8B1 (ATPase phospholipid transporting 8B1)
- BEX4 (brain expressed X-linked 4)
- COG7 (component of oligomeric golgi complex 7)
- CRABP2 (cellular retinoic acid binding protein 2)
- CXADR (CXADR cell adhesion molecule)
- CXCR4 (C-X-C motif chemokine receptor 4)
- ESRP1 (epithelial splicing regulatory protein 1)
- GABRP (gamma-aminobutyric acid type A receptor subunit pi)
- GUSBP3 (GUSB pseudogene 3)
- H4C3 (H4 clustered histone 3)
- HPGD (15-hydroxyprostaglandin dehydrogenase)
- IFNAR1 (interferon alpha and beta receptor subunit 1)
- ISOC1 (isochorismatase domain containing 1)
- KRT6B (keratin 6B)
- KRT81 (keratin 81)
- MAP7 (microtubule associated protein 7)
- MARCKS (myristoylated alanine rich protein kinase C substrate)
- MYBL1 (MYB proto-oncogene like 1)
- NPIPB3 (nuclear pore complex interacting protein family member B3)
- PLA2G4A (phospholipase A2 group IVA)
- PLXNC1 (plexin C1)
- SRRM2 (serine/arginine repetitive matrix 2)
- TPD52L1 (TPD52 like 1)
- USP7 (ubiquitin specific peptidase 7)
- VLDLR (very low density lipoprotein receptor)
- XIST (X inactive specific transcript)

Decreased expression (39):
- CX3CL1 (C-X3-C motif chemokine ligand 1)
- PIN1 (peptidylprolyl cis/trans isomerase, NIMA-interacting 1)
- FEZ2 (fasciculation and elongation protein zeta 2)
- FOXF1 (forkhead box F1)
- TSPAN8 (tetraspanin 8)
- TACSTD2 (tumor associated calcium signal transducer 2)
- GPI (glucose-6-phosphate isomerase)
- IGF2BP3 (insulin like growth factor 2 mRNA binding protein 3)
- OLFM1 (olfactomedin 1)
- ALDH1A3 (aldehyde dehydrogenase 1 family member A3)
- MGLL (monoglyceride lipase)
- ADGRE5 (adhesion G protein-coupled receptor E5)
- ANXA3 (annexin A3)
- GATM (glycine amidinotransferase)
- DEFB1 (defensin beta 1)
- TNFSF10 (TNF superfamily member 10)
- CCL2 (C-C motif chemokine ligand 2)
- JPT1 (Jupiter microtubule associated homolog 1)
- EIF5A (eukaryotic translation initiation factor 5A)
- ZBTB18 (zinc finger and BTB domain containing 18)
- TRAPPC4 (trafficking protein particle complex subunit 4)
- MET (MET proto-oncogene, receptor tyrosine kinase)
- SC5D (sterol-C5-desaturase)
- ID3 (inhibitor of DNA binding 3)
- ASS1 (argininosuccinate synthase 1)
- TUBA4A (tubulin alpha 4a)
- TCN1 (transcobalamin 1)
- G0S2 (G0/G1 switch 2)
- ZCCHC24 (zinc finger CCHC-type containing 24)
- CXCL14 (C-X-C motif chemokine ligand 14)
- PLBD1 (phospholipase B domain containing 1)
- ACOT7 (acyl-CoA thioesterase 7)
- RPS11 (ribosomal protein S11)
- SCML1 (Scm polycomb group protein like 1)
- TBCB (tubulin folding cofactor B)
- EGR3 (early growth response 3)
- THY1 (Thy-1 cell surface antigen)
- CRISPLD2 (cysteine rich secretory protein LCCL domain containing 2)
- AK4 (adenylate kinase 4)
